Set: CPC008 A375 6H-ncgc00182617-01-10.0
Species: Homo sapiens
Database: Enrichr library LINCS L1000 Chem Pert
Set type: genes differentially expressed after treatment with a drug or compound
Resource: https://clue.io/

Up-regulated or higher (20):
DHRS2 AURKA PGAM1 RECK ITGA2B APBA1 GABRA4 ANXA2P1 AOX1 DSP GPAA1 DNAJC9 HLF UBR7 HLTF IL21R KLHL9 EHD1 PTK2B SGF29

Down-regulated or lower (15):
AMDHD2 AMPD1 AMPD2 APPBP2 ASAP2 CALU CCZ1 CD164 COPS7B DDX10 DTX2 HMOX1 MVB12B PLEKHH3 TAF7L
